Organism: Homo sapiens
Source: Harmonizome dataset LINCS L1000 CMAP CRISPR Knockout Consensus Signatures
Set type: gene perturbation
Association: gene-gene associations by differential expression of gene A following perturbation of gene B
Measurement: gene expression by L1000 assay

Increased expression (250):
IFI27, IFIT1, IFI6, TIMM22, IFI44L, ATP6V1D, CXCL10, ISG15, SERPINB2, IFI44, TNFSF10, IFIT3, AMIGO2, S100A8, GJA1, RSAD2, OAS2, ATF3, OAS1, XIC, AK4, CXCL11, SELL, DEFB1, FABP5,
HSPA1A, KLK10, WDR7, CD55, CXCL13, RTP4, CARMIL1, S100A9, CASP7, IFIT5, OAS3, IL1RN, GPRC5A, BPHL, SCEL, HMOX1, TM4SF1, CHMP5, KRT14, SAT1, HOPX, HSP90AA1, S100A10, AHNAK2, EMP1,
ANXA1, GPX1, CD200, SERPINB1, MX1, CA12, LAMC2, TRIM22, ALDH7A1, LYRM4, GM2A, S100A2, LAMP3, ISG20, GCH1, MMP11, UBE2L6, UPK1B, PLSCR1, TSPAN3, RGS4, LSM5, DEPP1, EMX2, SSR3,
F2RL1, SP110, TXN, EIF2S3, RGCC, NEDD9, PSMA3, CRYAB, HSPA2, PPIC, PIGP, SLIRP, SERPINB9, RPS27L, H2AC6, PTP4A1, LAMTOR3, ERGIC2, GNAS, SLC31A2, RGS10, PPA1, MVP, ACTR10, IRF7,
PHF11, SLPI, RIGI, PFKP, MALL, MED6, REEP5, NMD3, USP18, SELENOT, CFB, EGR2, SLC15A2, OASL, NSA2, EVI2A, CCL20, EGR3, HERC6, PRSS23, GOLT1B, CPM, ARHGEF3, TIMM9, CTTN,
SERPINB5, BTG3, IL18, MRPL18, IFIH1, MAFB, SAMD9, SHTN1, MICB, FEZ2, ADH5, PI3, IFITM1, CNIH4, TMEM140, CSTA, SLC6A14, ATP6V1C1, PLAAT3, BAG2, DKK1, AREG, DR1, TP53I3, PDCD10,
JPT1, CD69, ANXA2P2, PSMD10, MARCHF5, NAB1, TFEC, STX12, TRIM16, ACTA2, PCLAF, IFI35, IL32, NSG1, MYO1C, STOM, MUC4, CMAHP, IMPA1, MAL, RAMP1, KRT17, TAP1, RPL36AL, PLS1,
RAB8B, HSPE1, MYOF, CNIH1, KLF6, MAP1LC3B, RASGRP1, BTG2, MREG, RHCG, SERPINB8, SAR1B, HPGDS, MSX1, MOB4, CD59, DCTN6, KDSR, DMAC2L, SPRR1B, CRIP1, CRIPT, TXNL4A, LMO2, DNAJB9,
TSLIG2, POLDIP2, NUPR1, ATP6V1F, ATP6V1G1, TMEM230, RPL36, TUBB2A, CYB5R4, SERPINF1, C11orf58, DSP, MCL1, BCL2A1, ADM, NDUFB5, RIN2, USP15, EZR, H2BC5, PARP12, SELE, DAXX, SSBP1, UQCRH,
LGALS3BP, BBOX1, SCRG1, SNHG32, FZD3, NXT2, CHAC1, CCNG2, MRPS33, CREM, CDC42, PCK1, MNAT1, NPR3, CDKN1A, SRC, ACOT9, CXCL8, TSPAN31, IFIT2, COMMD3, GTF2B, DNAJC12, DCK, PSEN1

Decreased expression (249):
RPS4Y1, BMP4, NFATC3, OLFM4, SSBP2, PRG2, TPSAB1, MAP7, ACADVL, DLK1, NTRK2, CXCL12, ID1, MLEC, A2M, PAFAH1B1, FASN, KANK2, PCP4, TARDBP, CLC, HYOU1, GLG1, MAP3K5, SLIT2,
LMNB2, P4HB, AZGP1, MYBL2, SELENOP, NTS, NSD2, WNT5A, ADD3, INPP5A, SPRED2, PBX3, FOXM1, EFNB2, C1R, NR2F1, NFASC, XPNPEP1, BRCA1, SPRY2, PTPRN2, CLU, CCNF, WDTC1, ATP2A3,
KAZN, SPOCK1, AURKB, DHCR24, RXYLT1, FGFR3, CRISP3, OLFM1, ELN, KDM5D, COL1A2, RERE, NELL2, VTCN1, NT5DC2, XYLT1, ZMIZ1, DACH1, APMAP, ICMT, MYH11, FARP1, PER3, AKR1C1, HNRNPA3,
NBPF10, FBLN1, PTCH1, IGFBP5, RGS5, CBX5, FABP6, PLPP3, LTBP1, LTBP4, CDC25B, APLP2, SRPX, NUMA1, GLB1L2, IDH2, BMP2, CAMP, KIF18B, STEAP3, PHACTR2, ENG, TCF4, ARHGEF40, FLOT2,
PACSIN3, AKAP8, IL13RA2, BGN, NDC80, KRT19, AGR2, CLSTN1, C2orf68, DES, EIF1AY, MMP3, P3H2, RNF43, RAP2A, DGCR8, PRUNE2, RNASE3, PSRC1, EHHADH, CTSK, IPO9, SLC19A1, FABP1, TMC6,
WFS1, ELAC2, DPYSL2, PSMD2, SLC35E2B, RAPSN, COL4A5, SLC37A4, USP13, ZNF423, FBXO21, ZHX2, PTBP1, KIF20A, PLCB3, KIF11, INSIG1, NES, TXLNA, SRRT, FGFR1, SPARC, FANCL, ZZEF1, RXRA,
RPA1, CD302, ABHD2, APOB, NR1D2, DYNC1LI2, UBE4B, PDE9A, HS2ST1, CPB1, AEBP1, TRPM4, SPAG5, SDC1, TMEM158, CHD4, SLC24A3, NCOA1, LPCAT1, EIF3B, MMP1, PWWP3A, ATG4B, TIMELESS, SKIC2,
SORBS2, NOTCH2, MYO5C, MAOA, EPB41L4B, BRD4, NPC1, AZU1, PIK3R1, SI, ARHGAP1, PRKD3, DNMT1, STAB1, CEP350, PDGFRA, GPSM2, GNA11, CHI3L1, JAG1, SLC22A17, PRKACA, LGR5, PAFAH1B3, KCNK3,
RNASE2, HSD17B2, SNRNP200, INTS1, RTN3, DGKZ, SMARCA4, FAM193A, PNKP, YKT6, MICALL2, MEIS2, NUCB1, TNNI2, ELOVL6, G0S2, HMGCS2, SLC38A10, IKZF1, LEPR, PHLDB1, TGFA, FHOD3, RABEP2, BCLAF1,
EPX, GTSE1, LSS, LRIG1, CERK, FBLN2, FHL1, HOOK2, NCAM1, AMPD2, TUBB4B, IGF1, ALB, PRPF8, ZCCHC24, DDX11, PDZD8, WDR13, WEE1, SGSM2, BCAP31, KRT20, PRRC2A, SAE1

Gene list: CNTN4
contactin 4. This gene encodes a member of the contactin family of immunoglobulins. Contactins are axon-associated cell adhesion molecules that function in neuronal network formation and plasticity. The encoded protein is a glycosylphosphatidylinositol-anchored neuronal membrane protein that may play a role in the formation of axon connections in the developing nervous system. Deletion or mutation of this gene may play a role in 3p deletion syndrome and autism spectrum disorders. Alternative splicing results in multiple transcript variants. [provided by RefSeq, May 2011] (NCBI Entrez Gene Database, 152330)
Link: https://ncbi.nlm.nih.gov/gene/152330
